Set: RMC-6236_PANC-1
Species: Homo sapiens
Database: Harmonizome dataset Tahoe Therapeutics Tahoe 100M Perturbation Atlas
Description: RMC-6236 perturbation in PANC-1 cell line (Tahoe Therapeutics)
Set type: drug perturbation
Association: gene-drug perturbation associations by differential expression of gene following drug perturbation
Measurement: gene expression by RNA-seq

Increased expression (100):
- AKAP12 (A-kinase anchoring protein 12)
- SFTPA2 (surfactant protein A2)
- FTH1 (ferritin heavy chain 1)
- PLOD2 (procollagen-lysine,2-oxoglutarate 5-dioxygenase 2)
- HSP90AB1 (heat shock protein 90 alpha family class B member 1)
- FTL (ferritin light chain)
- HSP90AA1 (heat shock protein 90 alpha family class A member 1)
- ENO1 (enolase 1)
- SOD2 (superoxide dismutase 2)
- KTN1 (kinectin 1)
- RPS3 (ribosomal protein S3)
- TNS3 (tensin 3)
- SQSTM1 (sequestosome 1)
- SUPT5H (SPT5 homolog, DSIF elongation factor subunit)
- RPS12 (ribosomal protein S12)
- EEF2 (eukaryotic translation elongation factor 2)
- B2M (beta-2-microglobulin)
- AHNAK2 (AHNAK nucleoprotein 2)
- HSPD1 (heat shock protein family D (Hsp60) member 1)
- SYNE2 (spectrin repeat containing nuclear envelope protein 2)
- NPM1 (nucleophosmin 1)
- RPS2 (ribosomal protein S2)
- PCBP2 (poly(rC) binding protein 2)
- MBNL2 (muscleblind like splicing regulator 2)
- RNF213 (ring finger protein 213)
- DNAJC5 (DnaJ heat shock protein family (Hsp40) member C5)
- SRRM2 (serine/arginine repetitive matrix 2)
- SET (SET nuclear proto-oncogene)
- RPS8 (ribosomal protein S8)
- RPL37A (ribosomal protein L37a)
- EIF4G2 (eukaryotic translation initiation factor 4 gamma 2)
- CLIP1 (CAP-Gly domain containing linker protein 1)
- AHNAK (AHNAK nucleoprotein)
- RPL35A (ribosomal protein L35a)
- MYH9 (myosin heavy chain 9)
- RACK1 (receptor for activated C kinase 1)
- TXNRD1 (thioredoxin reductase 1)
- DST (dystonin)
- HNRNPU (heterogeneous nuclear ribonucleoprotein U)
- EIF2AK2 (eukaryotic translation initiation factor 2 alpha kinase 2)
- ABLIM1 (actin binding LIM protein 1)
- PARP14 (poly(ADP-ribose) polymerase family member 14)
- PAF1 (PAF1 component of Paf1/RNA polymerase II complex)
- MYOF (myoferlin)
- RHOBTB3 (Rho related BTB domain containing 3)
- RPL11 (ribosomal protein L11)
- RPS17 (ribosomal protein S17)
- COL5A2 (collagen type V alpha 2 chain)
- BASP1 (brain abundant membrane attached signal protein 1)
- DPY19L1 (dpy-19 like C-mannosyltransferase 1)
- CACNA1D (calcium voltage-gated channel subunit alpha1 D)
- STAT1 (signal transducer and activator of transcription 1)
- RPS27A (ribosomal protein S27a)
- IFITM3 (interferon induced transmembrane protein 3)
- ETS2 (ETS proto-oncogene 2, transcription factor)
- HNRNPA1 (heterogeneous nuclear ribonucleoprotein A1)
- RPL9 (ribosomal protein L9)
- FBL (fibrillarin rRNA 2'-O-methyltransferase)
- LDHA (lactate dehydrogenase A)
- DNAJA1 (DnaJ heat shock protein family (Hsp40) member A1)
- EIF3A (eukaryotic translation initiation factor 3 subunit A)
- BNIP3 (BCL2 interacting protein 3)
- EPRS1 (glutamyl-prolyl-tRNA synthetase 1)
- HSPA8 (heat shock protein family A (Hsp70) member 8)
- HMOX1 (heme oxygenase 1)
- NACA (nascent polypeptide associated complex subunit alpha)
- BRD2 (bromodomain containing 2)
- ENAH (ENAH actin regulator)
- MYPN (myopalladin)
- VEGFA (vascular endothelial growth factor A)
- HSPA9 (heat shock protein family A (Hsp70) member 9)
- PTP4A2 (protein tyrosine phosphatase 4A2)
- NFE2L1 (NFE2 like bZIP transcription factor 1)
- DSTN (destrin, actin depolymerizing factor)
- CANX (calnexin)
- EIF1 (eukaryotic translation initiation factor 1)
- LYST (lysosomal trafficking regulator)
- RPL26 (ribosomal protein L26)
- SERBP1 (SERPINE1 mRNA binding protein 1)
- ADM (adrenomedullin)
- CENPF (centromere protein F)
- ABCC1 (ATP binding cassette subfamily C member 1 (ABCC1 blood group))
- EEF1A1 (eukaryotic translation elongation factor 1 alpha 1)
- ATXN1 (ataxin 1)
- MFGE8 (milk fat globule EGF and factor V/VIII domain containing)
- CYP1B1 (cytochrome P450 family 1 subfamily B member 1)
- SEMA3C (semaphorin 3C)
- MAP3K20 (mitogen-activated protein kinase kinase kinase 20)
- MED13L (mediator complex subunit 13L)
- LOC102724023 (glutamine amidotransferase class 1 domain containing 3B)
- YWHAG (tyrosine 3-monooxygenase/tryptophan 5-monooxygenase activation protein gamma)
- PTPRJ (protein tyrosine phosphatase receptor type J)
- MRTFA (myocardin related transcription factor A)
- TLN1 (talin 1)
- NOLC1 (nucleolar and coiled-body phosphoprotein 1)
- MKNK2 (MAPK interacting serine/threonine kinase 2)
- PERP (p53 apoptosis effector related to PMP22)
- SLK (STE20 like kinase)
- AKT2 (AKT serine/threonine kinase 2)
- PRDX1 (peroxiredoxin 1)

Decreased expression (100):
VCL GAPDH THSD4 TM4SF1 ITGA2 VIM WWTR1 KCNMA1 ERRFI1 SERPINE1 SLC35F3 ASPH ACTN4 SLC4A7 PITPNC1 HMGA2 JMJD1C EGR1 PDE10A SPRED2 RTN4 FNDC3B PHLDA1 MCL1 NPAS2
EEPD1 TBC1D8 TMEM41B EFNA5 SEMA4B UBASH3B IGF2BP2 MCTP1 NT5E PTK2 EXT1 ATG7 CD44 NF1 RERE FOSL1 PLEKHG2 SMURF2 DGKD ASAP2 BMAL2 ITGA3 SMYD3 SBF2 CD59
SNX14 NAV2 PTPN12 RPS16 DDAH1 ITGB5 MACF1 MYO10 CDCP1 CARD18 ATP13A3 DNMBP ANKRD11 SLC38A2 KCNQ5 BIRC6 NCEH1 ELL2 AGAP1 ZCCHC7 ITGB1 NHSL1 CCND1 RAB7A CRIM1
GARS1 MAML3 BMERB1 HIVEP3 VMP1 TMSB10 GCNT2 COG5 CARS1 BMP6 ANTXR2 FHL2 ASAP1 FMNL2 SAMD4B PTPN14 BAIAP2L1 SMURF1 IGF2BP3 AVL9 SEPTIN9 BIRC2 SPRED1 SEPTIN10 MAP2K1
